# Low Cell-Matrix Adhesion Subtypes GSE115256 1

Organism: Homo sapiens
Source: Enrichr library RNAseq Automatic GEO Signatures Human
Set type: genes differentially expressed between conditions of a GEO RNA-seq study

Up-regulated or higher (250):
AC005943.2, ADCY2, ADM, ADSS1, AL513122.1, ANGPT4, ANKRD13B, APP, ARHGEF10L, ARHGEF19, ARK2C, ASTN1, BCL2, BEX2, BGN, BMERB1, BNC2, BPNT2, C1QL2, CADM4, CAPN6, CCDC152, CCN1, CCN2, CD177,
CD248, CD74, CD99, CDH4, CDK14, CEP85L, CGNL1, CHCHD2, CHD3, CLIP3, CNTN1, CNTN2, COL11A1, COL12A1, COL18A1, COL2A1, COL5A1, COL5A2, COL6A1, COL9A1, CPT1C, CSMD2, CTNND2, CTTNBP2, CUX1,
CXCL5, DCHS1, DOCK4, DPYSL3, DTD1, DUSP6, DYSF, EDIL3, EFNA3, EGLN3, ELAVL2, ELMO1, ENTREP3, EPHB6, EVI5L, FAAH, FARP1, FAT3, FBXL7, FEZ1, FGFBP3, FLT1, FN1, FNDC3B, FNDC4,
FOXD3, FOXN3, FOXO1, FRAS1, FRY, FSTL1, GABRA3, GALNT17, GDPD3, GFPT2, GNA12, GNAO1, GNG12, GNG4, GPAT2, GPC4, GPR161, GPR176, GPRC5C, GRPR, GSN, HAPLN3, HCN3, HLA-A, HLA-B,
HLA-C, HMGA2, IDO1, IGSF1, IGSF9, IQSEC3, ITGA5, ITPR2, JAKMIP1, JAKMIP2, JAM2, JARID2, JPH4, KCNK12, KIAA0408, KIF1A, LARGE1, LDOC1, LGALS3BP, LHFPL4, LPL, LRRC17, LRRC61, LRRN1, MACROH2A1,
MAGI2, MAML3, MAP7, MMP25, MRC2, MSC, MTCL3, MYC, NAB2, NEFM, NFASC, NID1, NLGN2, NLGN3, NLGN4X, NME1-NME2, NMU, NOVA2, NPTX2, NRXN1, NRXN2, NTM, OBSL1, OLFM1, OPTN,
OSBPL10, OVOL2, PAK3, PALM2AKAP2, PDGFRB, PDPN, PDZD4, PEAK1, PEX5L, PHC1P1, PHLPP1, PLBD2, PLEKHG3, PLEKHM2, PLEKHO1, PLXDC1, PNMA2, PPFIA3, PPP3CA, PRKCB, PRMT2IP, PRR36, PTPRD, PTPRG, RAB15,
RARG, RARRES2, RASL10B, RBFOX3, RBPMS, RELL2, REPIN1, RGPD5, RHBDL3, RNF212, ROR1, RPS6KA3, SACK1H, SALL2, SATB1, SDC2, SEMA3F, SEMA5B, SEPTIN6, SERINC2, SERPINF1, SFRP1, SHANK2, SHD, SHROOM3,
SIPA1L2, SLC22A17, SLC2A10, SLC7A3, SLITRK3, SND1, SNURF, SOX3, SPATS2L, SPOCK2, SPRY3, SPTSSB, STMN2, STMN3, SYP, SYT2, TANC2, TBC1D8, TBL1X, TCF7L1, TCF7L2, TENM3, TMEM130, TMEM132B, TMEM132D,
TMEM151B, TMEM178B, TMEM200C, TMTC1, TNIK, TOX3, TPM1, TPM2, TRANK1, TRBC2, TRIO, TSPEAR, TTC9, TUBA4A, TYRO3, TYW1B, UNC5D, XKR7, XYLT1, ZDHHC22, ZFHX2, ZFTA, ZNF362, ZNF385D, ZNF629

Down-regulated or lower (250):
SPATA18, LYNX1, VSNL1, SORBS3, SMCHD1, FZD5, MAPK11, SVEP1, SPDYC, INPP5D, ZNF594, MSANTD3-TMEFF1, CENPE, CYP2E1, CHST9, TRDN, HSDL2, PCDHGA11, RGPD6, NKAPL, DARS2, ALDH1A3, AXIN2, LAMA2, SMC6,
RNF19A, HHLA1, CCSAP, LRFN5, ABCD3, ACTR6, SP5, KCNE4, KCTD9, RNASE1, RNF19B, REST, APOBEC3C, ZNF850, WNT3, MAGEB17, RPS6P12, WDR75, THBS2, RHOB, MTSS1, PITPNM2, AC007326.1, ACSL4, SAT1,
UTF1, MDM2, CER1, UGCG, SLC52A1, SPART, FST, ZNF562, CFD, CNTNAP2, FAAH2, INO80B-WBP1, EDEM2, EPS8L2, PAPPA, GLTP, RRM2B, FAT4, PLK2, TMEM123, TGS1, UBBP4, DDX43, MAP3K1, FAS,
LEFTY2, ZNF737, FDXR, MICALL1, CDK5RAP1, CASP3, ZNF81, BBC3, ZNF880, DDX31, PIWIL2, ZNF486, WDR72, PHLDA3, PIK3R1, VENTX, UTP6, GPCPD1, EIF2S2, TATDN1, SCGB3A2, DCAF17, HCN2, ZNF876P, RPS27L,
SERPINB5, CD82, BRMS1L, ZYG11A, SHLD2, ANLN, MIXL1, CDA, DUSP10, FZD10, CABYR, TSPAN18, TES, WASHC5, MTRNR2L11, NETO2, GTF2H2, CFAP92, ZMAT3, NLGN1, ZNF595, NEURL1, DACT1, RP11-510M2.4, ERCC6L,
MATCAP2, PHLDA1, TCF7, SKA3, FAM91A1, TRIAP1, ZNF662, FASTKD1, ITCH, ARHGAP29, ZNF829, TBC1D31, ENPP1, DUSP5, RAB3IP, NDUFB9, HDAC6, ZFP42, SOX18, MIS18BP1, GAL, C8orf76, STRA6, ABHD12B, UNC80,
SPRY2, ZNF544, DPEP3, HAS2, TP53INP1, MIMS2, KLF5, SWT1, DPPA5, ZNF506, GJA1, SPIN4, IGFBP7, RNF139, MAGEA8, SFN, USP51, POU2F3, EPHB3, TNFSF9, NSF, ZNF239, SALL1, KITLG, TM7SF3,
CTSF, TFPI, SERPINE1, NECTIN4, ZNF528, THEM4, CPS1, DND1, PRSS21, LRP4, NODAL, IKBIP, IARS2, ALDH3A2, GSTO1, AK4, QNG1, SUCLA2, PTAFR, MAEL, HSPA4L, FOSL1, METTL8, PRDM1, SLC2A14,
TNFRSF10C, EFCAB10, SESN1, MAPRE1, WDR13, GSS, HES2, MAGEA4, ZNF485, TRIML2, FGF8, NFS1, PROM2, USP53, SQLE, FGFR3, AC104131.1, PDLIM2, ECHDC3, PLIN2, SOCS2, SEPTIN5, MTRNR2L1, RBM46, DRAM1,
CDC42BPG, H1-1, MAGEB2, CMKLR1, BBS9, SLCO4C1, PAPOLG, ZNF682, SMARCAD1, DCLK1, GRIA1, FGF4, BTG2, MAGEH1, GDF15, GAD2, ABCA1, ARRB1, COMMD7, DSP, PPP1R3B, CGAS, ZNF578, PDGFA, HERC5

Study: GSE115256
